Silenced gene: NUP37
Species: Homo sapiens
Database: CM4AI KOLF21J CRISPRi Gene Perturbation Atlas, Harmonizome

Up-regulated genes (427):
CCR4, TRPM3, VPS26A, FAM229B, RAD21, HSF4, NTF4, NCOA7, KCNE2, CFAP73, LGALS9, OVCH2, RRH, SCNN1G, HS2ST1, SLC17A5, MAD1L1, C1QL3, GLYATL3, PCDHA4, PCDHGB3, DUSP29, NOS3, ASB9, PKD1L2,
ZBTB42, HIBADH, HARS1, CLNK, RNF39, YJEFN3, NCR3LG1, SYNDIG1, TEX52, TEKT3, CCDC7, KBTBD2, SMPD2, NWD1, DCAF12L1, BHLHE41, KRIT1, ANKRD40CL, LMOD2, STOML1, LRRC61, TMEM139, RASD1, CFAP410, LHX1,
CBLIF, SLC4A9, NDST3, PLVAP, TAS1R1, PABPN1, CNTN2, MEIS2, NIM1K, GSE1, CAPG, ANKRD31, NUDT4B, BTBD16, NCOA5, KCNK2, SERTAD4, TTI2, MSC, BCS1L, ZAN, RANBP3L, SBK2, OTUD7A, PLA2G3,
DEGS2, ENPP6, AOAH, GOLGA8M, EFCAB14, KLB, DISP2, KCTD4, TOP1, RBM20, BTF3L4, ITIH2, MAEL, PKD1L1, ATF6, RASGEF1C, C1QTNF1, CEMP1, CLCN1, ERMARD, ITGAM, GALNT9, CRIP2, IL40, EHD1,
FAM3B, DNAI7, RNF31, PEBP4, CFAP74, CYBRD1, TRMT44, ST6GALNAC2, RUNX1T1, HPD, KLHL6, ZNF17, BDP1, DCAF8L2, SEL1L2, VASH1, ZNF396, TACC1, DLX3, KCNB1, ITGB3, REN, GBA1, RASSF10, RHEBL1,
NDRG3, IKZF5, AGBL4, FASTKD3, TADA2A, CXorf58, ING5, GDF9, CHST10, PCDHGB1, SLC7A9, ZFP28, SLC6A1, CELA2B, WFDC1, LYZ, FAN1, MAP1A, NOX3, SCG5, COL7A1, FUT3, FUBP1, ANXA6, KATNIP,
TDRD7, SCN2B, USP22, LGALS14, NOXA1, OTX1, DNAJC5, DMTN, ARID5B, ALLC, DPPA2, NXPE1, HES4, TRIM58, CYP2A6, SH2D7, PABPC4, ZC3H12A, HYLS1, TPST2, ACTG2, ELF4, PLCL1, HPCA, SNX33,
LCP1, CYGB, CCDC178, MILR1, CDH24, LYG1, DAPK3, THTPA, TMEM184A, SHD, ZFP57, SMIM38, ITGA11, CDC42EP4, LBP, KLK14, FAM163A, WDR93, S1PR5, SMC3, SPEM1, CSF1R, C1orf116, NPIPA5, RTTN,
CTNNBIP1, LDLRAD2, C1QTNF3, ASMT, NCDN, CRYBA4, ALOX15, CAMK4, ARID5A, DNAJB9, RELN, ZNF547, ARHGAP39, XKR6, CIMAP2, ARHGEF25, FZR1, KICS2, USH1G, SAMD14, GPAM, CDCP2, HMGB4, CYP2A13, TARS3,
TOX2, WFDC13, PIP4K2A, PIERCE2, TSPO2, TMEM229A, TTC7B, PLAAT4, PCSK6, GABRR3, ADPRH, TBR1, ITGA10, TMEM213, RASL10B, CCDC198, ITGBL1, CLDN2, ZBTB7C, RSPH6A, RNF111, WFDC6, ANKRD44, AKAP12, UMAD1,
MAGED2, ACSM1, CNBD1, MTCL3, SLC9C2, BOLL, CHIT1, CDH18, HKDC1, CHRNG, MRPL23, C1orf162, HIVEP3, PPP2R1A, PARP9, UNC93A, CD38, AIPL1, RXRB, VNN2, KIFC2, PRDM1, PNPLA7, TSPAN13, GPAT2,
FAM43A, NPIPB7, ATL2, JSRP1, PLD1, HSD3B7, ODAD4, MFSD11, ZC3H14, MCMDC2, SCN1B, SLC37A3, UAP1L1, CASR, GZMA, ICA1L, ERICH6, HAPLN1, POLN, SLC2A2, STARD5, ZFYVE26, TROAP, SHLD3, TMEM132D,
CFAP119, BEST1, TGFBR3L, PINLYP, HMGB2, OR11H4, BAIAP3, GRM2, GBX1, UBE2U, ALDOA, CCDC197, IRX5, RNF207, ABO, OLFML1, LORICRIN, DNAH12, ZNF540, GLIS1, PTAFR, MRFAP1L1, FPGT, ZNHIT3, PELI3,
CIMIP5, TMEM215, LRRC56, ASB2, RBM24, FAM151A, CCDC142, KIF18B, ASB18, RAB40B, CYP2C18, WDR97, FMR1NB, DHRS7C, WDR64, PRR19, DHDH, ACSL5, H2BC26, VPS39, NR4A2, CBY3, PHETA1, SMDT1, MAGEL2,
C2orf80, ZNF285, GP1BA, SYNPO, GPRASP1, DRC7, GLT1D1, PSORS1C2, UBE2L5, KCTD19, RNASEH2A, SBNO1, ITLN2, NTRK1, LOC112694756, BEGAIN, SLC17A2, KIFC1, ANGPT4, CARD18, TTC4, H4C4, BST1, TBPL1, OPA3,
SV2B, OR10A2, DHRS2, UROS, PCSK5, MUSTN1, TMEM151A, MYO18B, KLHL7, SPINK1, POLG, REXO4, TIFA, PATE3, SPAG8, UBAP2L, TNFRSF11B, ACOT1, OR2A25, PGM2, CPSF3, STMN1, TCF4, PCDH19, RPL13,
CATSPERD, PRR35, ITLN1, KLHL32, BCCIP, NID2, SPTLC3, CPO, TNS4, TMEM190, NAT16, SULT1A3, TRARG1, CHRNA4, EAF1, CCNC, TMPRSS9, RGL4, SIRPA, FAM3D, MRPL36, VEGFD, RGPD2, ADGRB1, STAP1,
DOK1, PNMA6A
